Gene list: Rnas Islet-Derived Exosomes Diabetes GSE139932 1
Species: Homo sapiens
Database: Enrichr library RNAseq Automatic GEO Signatures Human
Study: GSE139932
Set type: genes differentially expressed between conditions of a GEO RNA-seq study

Up-regulated or higher (250):
CBS, CCM2L, OR5M14P, CRAMP1, TALDO1, ANKRD20A4P, PBX4, PSMD3, TMEM235, POM121L6P, KIAA1614, CYFIP1, GRAMD1A, KLHL38, TMEM221, CXCL16, SUV39H1, CARINH, PLA2G4E, TBX20, SYTL3, KCNAB2, BEST2, RP11-697E2.12, ZSWIM8,
RP11-508N22.11, RAD9A, HGSNAT, CTB-50L17.10, ACTG1P23, PLPPR3, ESPNP, KLLN, PRADC1, DBNDD2, CH17-248H7.3, KBTBD2, CUX1, SIN3B, HSD17B8, KRTAP5-10, DNAAF11P1, SERPINH1, ST20-MTHFS, ZNF443, PRAMEF25, FAM151A, TUBB3, TMEM94, MT1JP,
DAP, SYNPO2L, PABPC1L, HINT3, SLC43A2, PIGZ, LCN9, AMPD2, AC008132.14, TNIP1, UBE2Q2P10, ITGAM, CIB2, DNAH2, ITGB3, ARIH2OS, CFAP77, FAM193A, SLC30A2, SPINT2, SYDE1, RP11-488L18.3, PKD1P6, RFX2, TMEM63B,
CARMIL3, DUOXA1, INSIG1, PRPH, FOXK1, PTPN5, TYK2, AC127383.1, WASH3P, ANKRD11, CFAP74, CTAGE8, KLF11, ENDOV, CAB39, KIF22, KRT42P, CATSPER1, IGSF21, HMGB1P25, TCP10L, MAPK12, EMILIN2, TMEM141, RPS10P18,
MED15P9, CCKAR, CH17-184J24.1, NAGK, NTNG2, CCHCR1, CINP, HNRNPF, CNNM4, KIRREL3, SOCS5P5, GTF2H4, BRD4, MAN1B1, PRKCZ, CFAP157, KRABD3, ULBP3, RP11-478C6.2, TBC1D2B, CCDC8, SALL4P6, SPATA31A1, LRRC8A, TNRC18P1,
ALOX5, IFFO2, TUBGCP3, SLX9P1, KCNN1, GEMIN4, RPS8, RP11-707M1.7, CCDC116, RP11-320P11.1, TBXA2R, CCDC197, CREB3L3, LENG9, ELL, GOLGA8T, SLC25A37, INPP5K, RITA1, CHMP4A, SLX1B, SEMA6B, LOXL2, PCDHGC5, DEF8,
RP11-83J16.3, C17orf58, OGA, GSK3A, RAB17, HAPLN3, KIF21B, MFSD2A, ATAT1, GUSBP10, SENP3-EIF4A1, CRIPTOP6, ITGB2, TPD52L2, TRIM29, GNMT, NOBOX, SCRN2, GUCY2EP, RP11-341D18.5, PITPNA, MTCYBP18, EMG1, MAD1L1, CDH23,
ERICH1, MTCL1, NPTX1, DNM1P34, RNF7P1, ZNF407, CAPN3, RP11-96J15.1, RP11-236F9.2, SLCO4A1, PPP1R12C, STIMATE-MUSTN1, TSPEAR, CFAP65, MYO5BP1, ADCY7, TULP3P1, RP11-321E2.2, ACY3, KRT18P40, NCKAP5L, CORO1A, LRRC27, DRD5P2, GAD1,
TCN2, THEM5, NUP62, RP11-123M21.2, ACTN3, ZC3H12A, ARFIP2, NFE2, STRN4, LLGL1, TMC4, SLC22A25, RP11-1348G14.6, MED31, HOXC6, OIP5, SCARF1, EFNA3, PNCK, SP7, TGFB1I1, TRAPPC10, GREB1, RP11-309L24.4, DHX34,
PGCKA1, UROS, PES1, PDZD4, CARS2, RP11-548K12.2, KLHL29, SLC25A26, WBP2, DDA1, ANKS1A, ZDHHC20P1, NINL, PNKP, C19orf25, SCYL1, WASHC2C, CRYBG2, FAM181A, FBH1, UBAC1, ABCC1, LDLRAD4, HSPA1L, LHX1

Down-regulated or lower (250):
ABCD2, KLK7, ADCY10P1, MTERF3, SCG5, TANGO2, OR12D2, AC009500.2, MTND3P2, TMEM207, IPMK, SMN2, EEF1A1P42, HSP90B3P, CXCL13, IGF1, SDHAF3, PP2D1, BUD13P1, NMRK1, ELMOD2, RNF20, OR2AJ1, PRR5L, COL6A6,
CEP128, RP11-134K13.2, ARV1, RP1-228P16.1, PCDH18, OR10N1P, VN1R64P, MTHFD2P5, SLC5A7, CTC-429C10.7, SMG1P2, NPIPB8, YWHAQP5, ZNF442, RP11-809H16.3, RP11-395M19.1, RPL21P33, IGKV2OR2-10, PALM2AKAP2, AK4, TRIM38, VN1R28P, SELP, CDON, COL4A4,
RP11-68D16.1, THUMPD2, RP11-578F21.6, RSKR, INTS6P1, H4C14, IKZF2, TMED7-TICAM2, DNAH5, ATG10, NBPF14, AC009487.6, SPTLC1, ELOVL2, PTCD2, FABP5P12, RP5-908D6.1, ARL5C, RNF212B, SPRR4, RPSAP59, DYTN, NSF, FTCDNL1, OR4A43P,
CTD-2014B16.1, IFNA10, BCAS4, RPL23AP37, SPATA31F2P, ZPLD1, ATP5MC3, SLIT2, OR7E66P, RP11-339F13.2, LYLDT1, GUCY1A1, ITGA8, NDE1P2, CCT6P4, AQP9, KRT8P27, NGDN, NKIRAS1, SHMT1P1, CLEC3A, TEX10, RP11-345F18.1, POU5F1, ULK4P2,
TRMT112P5, SKAP1, AP000445.2, ANKRD46, SPICE1, PPTC7, SAP30L, CTC-487M23.8, RPS4XP11, COA8, MTND2P5, GAP43, OR5BR1P, LIPA, INSYN2A, TRAV10, CICP19, SETD5, FNBP1L, SLX1A, KCNH7, LAMC1, EPHA7, ARPIN-AP3S2, MANBA,
FKBP4P7, SMNDC1, TWIST1, DIRC1, BCL7B, GRIA4, ETV5, RP11-618I10.1, RRM2B, ELAVL4, LRRC70, SCN2A, RTF2, PTPRK, TRDV1, CA6, AIFM1P1, COA7, OR4E2, VEPH1, GSTA7P, IFIT3, TRPC4, SPATA4, RBM7,
USP6NL, ELAVL2, GXYLT1P5, RP11-111M22.2, MYPN, ZNF767P, PRMT3, TRHDE, C7, SLC30A8, BTF3, ZNF208, MTND5P35, AC068137.13, SERPINB4, TRIM32, MTND1P22, WFDC13, ZNF555, RP11-542E6.3, ZNF808, DMAC1, IGLV7-35, SLN, KCNJ16,
CEACAM22P, COX7A2L, RP4-800G7.2, AC128677.3, CCL28, NPM1P51, CPNE4, RP11-535I24.2, SRP19, A2M, TRIM58, OR10J1, OR52E4, IFNA20P, SFRP4, BEST3, RELN, OR4A8, PDK1, SERF1B, AL353898.1, NPSR1, PRDM4, RAB11AP1, RASGEF1B,
AC025750.5, OSGEPL1, NPM1P29, CCDC18, LRTM3, TMEM230, SQSTM1P1, RP11-174O3.3, RP11-132J14.3, SULT1C4, TAF2, RPL23AP39, CFI, RP11-166N6.3, TAC3, ZNF271P, IRAG1, PTRHD1, STK32A, IL23R, HYCC1, PIGX, RASAL2, COMMD10, RIMS1,
RP11-30H9.1, ATG12, KIAA0040, PAIP1, MYO5BP2, AC083899.3, SERPINB2, SETP12, ZMYM2, TRAV6, APLF, CR848007.2, ZNF688, CFH, ALKAL2, HNRNPKP1, B3GNT2, ZBED6, C8B, OR10Z1, RP11-632K20.2, LYPD6B, TRIM51EP, RP3-522P13.2, OR4C7P
